Gene list: CPC006 HT29 6H-methylene blue-10.0
Species: Homo sapiens
Database: Enrichr library LINCS L1000 Chem Pert
Set type: genes differentially expressed after treatment with a drug or compound
Resource: https://clue.io/

Up-regulated or higher (97):
- ACSBG1 (acyl-CoA synthetase bubblegum family member 1)
- ACSF2 (acyl-CoA synthetase family member 2)
- ACTG1 (actin gamma 1)
- ADCY2 (adenylate cyclase 2)
- ADCYAP1 (adenylate cyclase activating polypeptide 1)
- ADH5 (alcohol dehydrogenase 5 (class III), chi polypeptide)
- AK2 (adenylate kinase 2)
- AKR1B1 (aldo-keto reductase family 1 member B)
- ALDH3A2 (aldehyde dehydrogenase 3 family member A2)
- AMDHD2 (amidohydrolase domain containing 2)
- AP1M2 (adaptor related protein complex 1 subunit mu 2)
- APOE (apolipoprotein E)
- ARHGAP28 (Rho GTPase activating protein 28)
- ARHGEF15 (Rho guanine nucleotide exchange factor 15)
- ARID5B (AT-rich interaction domain 5B)
- ARL8B (ARF like GTPase 8B)
- ARMC1 (armadillo repeat containing 1)
- ASB4 (ankyrin repeat and SOCS box containing 4)
- ASB9 (ankyrin repeat and SOCS box containing 9)
- ASXL2 (ASXL transcriptional regulator 2)
- ATG9A (autophagy related 9A)
- ATP11A (ATPase phospholipid transporting 11A)
- ATP2B1 (ATPase plasma membrane Ca2+ transporting 1)
- ATXN10 (ataxin 10)
- ATXN2L (ataxin 2 like)
- BCL6 (BCL6 transcription repressor)
- C6orf62 (chromosome 6 open reading frame 62)
- CACNG5 (calcium voltage-gated channel auxiliary subunit gamma 5)
- CAPZA2 (capping actin protein of muscle Z-line subunit alpha 2)
- CARMIL1 (capping protein regulator and myosin 1 linker 1)
- CCR9 (C-C motif chemokine receptor 9)
- CDKN1B (cyclin dependent kinase inhibitor 1B)
- CEP76 (centrosomal protein 76)
- CEP85 (centrosomal protein 85)
- CFH (complement factor H)
- CLN8 (CLN8 transmembrane ER and ERGIC protein)
- COL1A1 (collagen type I alpha 1 chain)
- CPD (carboxypeptidase D)
- CPNE6 (copine 6)
- CREB3L1 (cAMP responsive element binding protein 3 like 1)
- CTNNAL1 (catenin alpha like 1)
- DBP (D-box binding PAR bZIP transcription factor)
- DDIT4 (DNA damage inducible transcript 4)
- DECR2 (2,4-dienoyl-CoA reductase 2)
- DNAI2 (dynein axonemal intermediate chain 2)
- DNAJC28 (DnaJ heat shock protein family (Hsp40) member C28)
- DNASE1L1 (deoxyribonuclease 1 like 1)
- DUSP5 (dual specificity phosphatase 5)
- EPHA3 (EPH receptor A3)
- FAM149B1 (family with sequence similarity 149 member B1)
- FBXW10B (F-box and WD repeat domain containing 10B)
- FOXC2 (forkhead box C2)
- FOXRED2 (FAD dependent oxidoreductase domain containing 2)
- FZD1 (frizzled class receptor 1)
- GABRB3 (gamma-aminobutyric acid type A receptor subunit beta3)
- GAS2 (growth arrest specific 2)
- GNAS (GNAS complex locus)
- GYS1 (glycogen synthase 1)
- HEBP1 (heme binding protein 1)
- HLF (HLF transcription factor, PAR bZIP family member)
- HNF4G (hepatocyte nuclear factor 4 gamma)
- HNRNPAB (heterogeneous nuclear ribonucleoprotein A/B)
- HOMER2 (homer scaffold protein 2)
- HSD17B11 (hydroxysteroid 17-beta dehydrogenase 11)
- HUS1 (HUS1 checkpoint clamp component)
- IL6ST (interleukin 6 cytokine family signal transducer)
- ITPR1 (inositol 1,4,5-trisphosphate receptor type 1)
- JPT2 (Jupiter microtubule associated homolog 2)
- KAT7 (lysine acetyltransferase 7)
- KHDRBS3 (KH RNA binding domain containing, signal transduction associated 3)
- KIF2C (kinesin family member 2C)
- KIF5C (kinesin family member 5C)
- LARP1 (La ribonucleoprotein 1, translational regulator)
- MYO1F (myosin IF)
- NALF1 (NALCN channel auxiliary factor 1)
- NFATC3 (nuclear factor of activated T cells 3)
- NOTCH1 (notch receptor 1)
- NRG1 (neuregulin 1)
- OR2B2 (olfactory receptor family 2 subfamily B member 2)
- PLCE1 (phospholipase C epsilon 1)
- PRC1 (protein regulator of cytokinesis 1)
- PRY (PTPN13 like Y-linked)
- PSME4 (proteasome activator subunit 4)
- RBMX (RNA binding motif protein X-linked)
- REEP5 (receptor accessory protein 5)
- SH3BP5 (SH3 domain binding protein 5)
- SMC1A (structural maintenance of chromosomes 1A)
- SORBS3 (sorbin and SH3 domain containing 3)
- SZRD1 (SUZ RNA binding domain containing 1)
- TFEB (transcription factor EB)
- UBQLN2 (ubiquilin 2)
- VAV3 (vav guanine nucleotide exchange factor 3)
- ZNF783 (zinc finger protein 783)
- ZNF79 (zinc finger protein 79)
- ZNHIT2 (zinc finger HIT-type containing 2)
- ZNHIT6 (zinc finger HIT-type containing 6)
- ZPBP (zona pellucida binding protein)

Down-regulated or lower (53):
- ACTB (actin beta)
- ACTR5 (actin related protein 5)
- ADAMTS2 (ADAM metallopeptidase with thrombospondin type 1 motif 2)
- ADK (adenosine kinase)
- ADRB3 (adrenoceptor beta 3)
- AKR1C1 (aldo-keto reductase family 1 member C1)
- AP3S2 (adaptor related protein complex 3 subunit sigma 2)
- ASB1 (ankyrin repeat and SOCS box containing 1)
- ATXN7L1 (ataxin 7 like 1)
- BLOC1S1 (biogenesis of lysosomal organelles complex 1 subunit 1)
- BTN3A1 (butyrophilin subfamily 3 member A1)
- C11orf58 (chromosome 11 open reading frame 58)
- CACNA1I (calcium voltage-gated channel subunit alpha1 I)
- CACNA2D1 (calcium voltage-gated channel auxiliary subunit alpha2delta 1)
- CASK (calcium/calmodulin dependent serine protein kinase)
- CCL5 (C-C motif chemokine ligand 5)
- CCS (copper chaperone for superoxide dismutase)
- CD84 (CD84 molecule)
- CDC25B (cell division cycle 25B)
- CLIC1 (CLIC family member 1)
- COPB2 (coat protein complex I subunit beta 2)
- CTTN (cortactin)
- DDX3X (DEAD-box helicase 3 X-linked)
- DEFB1 (defensin beta 1)
- DENR (density regulated re-initiation and release factor)
- DGCR8 (DGCR8 microprocessor complex subunit)
- DLG1 (discs large MAGUK scaffold protein 1)
- DOCK6 (dedicator of cytokinesis 6)
- DRD2 (dopamine receptor D2)
- EBP (EBP cholestenol delta-isomerase)
- EHBP1 (EH domain binding protein 1)
- EPS8L2 (EPS8 signaling adaptor L2)
- FGF3 (fibroblast growth factor 3)
- FXYD6 (FXYD domain containing ion transport regulator 6)
- GPLD1 (glycosylphosphatidylinositol specific phospholipase D1)
- HPRT1 (hypoxanthine phosphoribosyltransferase 1)
- IL16 (interleukin 16)
- IPO13 (importin 13)
- ITGB5 (integrin subunit beta 5)
- KIAA0319L (KIAA0319 like)
- MAPKAPK2 (MAPK activated protein kinase 2)
- MBD1 (methyl-CpG binding domain protein 1)
- NRIP3 (nuclear receptor interacting protein 3)
- NUS1P3 (NUS1 pseudogene 3)
- OXCT1 (3-oxoacid CoA-transferase 1)
- PCM1 (pericentriolar material 1)
- PIK3R4 (phosphoinositide-3-kinase regulatory subunit 4)
- PRUNE1 (prune exopolyphosphatase 1)
- PSMD10 (proteasome 26S subunit, non-ATPase 10)
- SKIC2 (SKI2 subunit of superkiller complex)
- SQSTM1 (sequestosome 1)
- STAT5B (signal transducer and activator of transcription 5B)
- TP53BP1 (tumor protein p53 binding protein 1)
